Gene set: Diphenhydramine_NCI-H661
Species: Homo sapiens
Database: Harmonizome dataset Tahoe Therapeutics Tahoe 100M Perturbation Atlas
Description: Diphenhydramine perturbation in NCI-H661 cell line (Tahoe Therapeutics)
Set type: drug perturbation
Association: gene-drug perturbation associations by differential expression of gene following drug perturbation
Measurement: gene expression by RNA-seq

Increased expression (100):
HSPD1, HSP90AB1, TMSB4X, HSP90AA1, NPM1, EEF2, ZNF292, HNRNPU, DST, MKI67, PEG10, GPC3, ANXA1, TPM3, EIF4G2, ENAH, TOP2A, CENPF, POLR2B, HMGB2, COL5A2, USP3, RAI1, BAZ1A, PPP1R12A,
FUBP1, RPL7, SMG1, DNAJC5, ENO1, YBX1, VIM, EIF4G1, SRRM2, MYH9, MED13L, SET, HNRNPDL, MTF2, MRPS30, ATP5F1B, HNRNPA2B1, H1-4, SRSF11, RPS2, SYNCRIP, TRIO, STAG2, HNRNPD, TPX2,
FLNA, HNRNPA1, RPL3, MKLN1, KMT2E, YES1, PABPC1, KPNA2, SMC3, BAZ1B, TSC22D2, EEF1A1, KIF4A, PGK1, CDC73, CABLES1, CALU, HP1BP3, EIF3A, ALDH1A1, CAVIN1, HNRNPR, EIF5AL1, PPP4R1, EPB41L2,
SUPT5H, PDS5B, PRRC2C, CCN2, POTEF, OSBPL9, CCNL1, DDX3X, RPS7, H2AZ2, LAMC1, ATP5F1A, BCLAF1, CFL2, ECT2, HEY1, RSRC2, ANXA5, SFPQ, TRA2A, ZC3H15, RPL5, CANX, SEMA3E, PDGFC

Decreased expression (100):
- IMMP2L (inner mitochondrial membrane peptidase subunit 2)
- ERBB4 (erb-b2 receptor tyrosine kinase 4)
- HSPA5 (heat shock protein family A (Hsp70) member 5)
- GAPDH (glyceraldehyde-3-phosphate dehydrogenase)
- RALGAPA1 (Ral GTPase activating protein catalytic subunit alpha 1)
- CADM2 (cell adhesion molecule 2)
- RAD51B (RAD51 paralog B)
- ROBO1 (roundabout guidance receptor 1)
- ADGRL2 (adhesion G protein-coupled receptor L2)
- AHNAK (AHNAK nucleoprotein)
- PCLO (piccolo presynaptic cytomatrix protein)
- CTNNA2 (catenin alpha 2)
- ZC3HAV1 (zinc finger CCCH-type containing, antiviral 1)
- JMJD1C (jumonji domain containing 1C)
- ITGAV (integrin subunit alpha V)
- HS3ST5 (heparan sulfate-glucosamine 3-sulfotransferase 5)
- BACH2 (BACH transcriptional regulator 2)
- SPAG9 (sperm associated antigen 9)
- RBMS3 (RNA binding motif single stranded interacting protein 3)
- HCN1 (hyperpolarization activated cyclic nucleotide gated potassium channel 1)
- IGF2BP2 (insulin like growth factor 2 mRNA binding protein 2)
- TRPS1 (transcriptional repressor GATA binding 1)
- SMYD3 (SET and MYND domain containing 3)
- IARS1 (isoleucyl-tRNA synthetase 1)
- SIPA1L3 (signal induced proliferation associated 1 like 3)
- CTNNA3 (catenin alpha 3)
- USP34 (ubiquitin specific peptidase 34)
- CDH10 (cadherin 10)
- ARID2 (AT-rich interaction domain 2)
- ZFPM2 (zinc finger protein, FOG family member 2)
- LRRC4C (leucine rich repeat containing 4C)
- SEC31A (SEC31 homolog A, COPII component)
- PCDH9 (protocadherin 9)
- BBX (BBX high mobility group box domain containing)
- NHSL1 (NHS like 1)
- HSP90B1 (heat shock protein 90 beta family member 1)
- DENND1A (DENN domain containing 1A)
- TOX (thymocyte selection associated high mobility group box)
- MARCHF6 (membrane associated ring-CH-type finger 6)
- COL3A1 (collagen type III alpha 1 chain)
- NXN (nucleoredoxin)
- NDRG1 (N-myc downstream regulated 1)
- GULP1 (GULP PTB domain containing engulfment adaptor 1)
- NRG1 (neuregulin 1)
- KDM2A (lysine demethylase 2A)
- MDK (midkine)
- RPL19 (ribosomal protein L19)
- CAPZA1 (capping actin protein of muscle Z-line subunit alpha 1)
- CLASP2 (cytoplasmic linker associated protein 2)
- COG5 (component of oligomeric golgi complex 5)
- FNDC3B (fibronectin type III domain containing 3B)
- BRAF (B-Raf proto-oncogene, serine/threonine kinase)
- CAMKMT (calmodulin-lysine N-methyltransferase)
- ZBTB20 (zinc finger and BTB domain containing 20)
- ZCCHC7 (zinc finger CCHC-type containing 7)
- DLG1 (discs large MAGUK scaffold protein 1)
- RPS21 (ribosomal protein S21)
- ADGRL3 (adhesion G protein-coupled receptor L3)
- FNDC3A (fibronectin type III domain containing 3A)
- MORF4L2 (mortality factor 4 like 2)
- ACACA (acetyl-CoA carboxylase alpha)
- TPT1 (tumor protein, translationally-controlled 1)
- GPHN (gephyrin)
- ZNF385D (zinc finger protein 385D)
- RTN4 (reticulon 4)
- FNIP1 (folliculin interacting protein 1)
- ARFGEF2 (ARF guanine nucleotide exchange factor 2)
- TTC28 (tetratricopeptide repeat domain 28)
- MED13 (mediator complex subunit 13)
- RPS6KC1 (ribosomal protein S6 kinase C1)
- UBR5 (ubiquitin protein ligase E3 component n-recognin 5)
- B4GALT5 (beta-1,4-galactosyltransferase 5)
- RSF1 (remodeling and spacing factor 1)
- PARD3B (par-3 family cell polarity regulator beta)
- CTNNA1 (catenin alpha 1)
- ZBTB35 (zinc finger and BTB domain containing 35)
- TTC3 (tetratricopeptide repeat domain 3)
- ANKRD17 (ankyrin repeat domain 17)
- MRPS6 (mitochondrial ribosomal protein S6)
- PRKD1 (protein kinase D1)
- KIAA1958 (KIAA1958)
- ANK2 (ankyrin 2)
- NTM (neurotrimin)
- ARB2A (ARB2 cotranscriptional regulator A)
- CDK13 (cyclin dependent kinase 13)
- TCF12 (transcription factor 12)
- SRPK2 (SRSF protein kinase 2)
- DCBLD2 (discoidin, CUB and LCCL domain containing 2)
- TMSB10 (thymosin beta 10)
- PBX3 (PBX homeobox 3)
- CDKAL1 (CDKAL1 threonylcarbamoyladenosine tRNA methylthiotransferase)
- KHDRBS1 (KH RNA binding domain containing, signal transduction associated 1)
- RPS16 (ribosomal protein S16)
- FTL (ferritin light chain)
- SPIDR (scaffold protein involved in DNA repair)
- NSMCE2 (NSE2 SUMO ligase component of SMC5/6 complex)
- CAMK2D (calcium/calmodulin dependent protein kinase II delta)
- ZFP30 (ZFP30 zinc finger protein)
- VPS13B (vacuolar protein sorting 13 homolog B)
- P4HB (prolyl 4-hydroxylase subunit beta)
